Gene set: Obstructed Defecation Enteric Neuropathy GSE101968 1
Species: Homo sapiens
Database: Enrichr library RNAseq Automatic GEO Signatures Human
Study: GSE101968
Set type: genes differentially expressed between conditions of a GEO RNA-seq study

Up-regulated or higher (250):
MGAT2, SLC38A5, PIM3, ARPC1B, SLC39A7, SEPTIN11, HSPE1, SELENOF, PCNA, ATP6V0C, NECTIN2, DTYMK, F12, TECR, NME1, ITPA, ENC1, PTBP1, ENO1, FEN1, TNNC1, FASN, TALDO1, TUBB4B, MRPL14,
JAG1, TMEM98, STING1, SCD, AKAP7, EREG, GTF3C6, LSM4, S100A16, GMPPB, ADAM15, LENG9, SPCS1, BOLA2, SNRPB, CLIC3, STIM2, ATP12A, B4GALT1, H2AX, DPP4, GSTM1, CHAF1A, SDF2L1, SLC5A6,
SPINK5, CCNF, MVD, S100A11, CCNO, MANF, SEMG1, TSPAN6, MYDGF, AC009133.22, LRRC59, NTRK2, TEDC1, ATP5MC1, MGST1, SDF4, CYSTM1, ALG3, FABP5P7, TMA7, COL4A6, TSPO, NAGLU, ARHGDIA, LRRC8E,
ASRGL1, TMED9, NCLN, TXNDC17, SPOCD1, TMSB10, ELOVL6, AC234582.2, HSPD1, FUCA2, EBP, OSTC, MSMO1, COX7A2, PAICS, LMNB2, RPN2, SLC38A10, CLIC1, MAP3K5, DHCR7, EIF6, AP2B1, SLPI, DAP,
UCHL3, RAB5IF, CENPW, TXN2, PHB1, RPN1, MRPL13, AC234582.1, C1QBP, CDKN3, ARPC4, SEC61A1, SCO2, EEIG2, NPDC1, NUDT5, GNE, ST6GALNAC4, SURF4, TK1, TUFM, AAGAB, SNRPF, ACTL10, RPSA2,
XPNPEP1, SEC61B, NXF3, SF3B5, ATP6V0B, RTN4R, PLA2G2A, POLD2, KPNA2, TUBA1C, PNPLA4, SPCS2, PUDP, EIF5A, TC2N, DDOST, GFUS, ATP5MC3, CEP170B, IDI1, PMM2, LSM7, ANG, BNIP3P4, SMIM15,
JTB, TBC1D30, TMEM208, KDELR2, SLC25A39, TIMM13, TMED3, AKR1A1, KIF23, PPIB, APRT, WFDC2, HNRNPAB, CHPT1, ARPC5, AGPAT5, JAGN1, EGF, LRR1, ORMDL2, P4HB, TMEM119, MRPL12, HMGCS1, LMAN2,
RAET1L, GGCT, FABP5, UQCRH, RCC1, COX8A, UQCRQ, DNPH1, KDELR1, NSDHL, CATSPERB, CDC25A, RAB32, TAGLN2, GNG5, TMX2, QSOX1, BZW1, ATP5MF, PDIA3, MUC1, CLTA, ASS1, GYG2, TXNDC5,
CYP51A1, TPBG, TFF2, DIAPH1, ANXA2, PRDX4, UQCR10, KDELR3, PGD, DCTPP1, PYCR1, SQLE, SHMT2, SERP1, BOLA2B, MRPL37, SSR4, PPP1R14B, MPZL1, ZBTB45P1, PIGT, CNPY2, ATP5MJ, FAM3C, CKAP4,
CRELD2, RP11-903H12.5, CLN6, PSME2, ZDHHC9, UAP1, STRA13, UXT, DYNC2I2, C11orf98, KAZALD1, AC005077.14, KRTAP13-2, PDIA4, SRPRB, TXN, CKS2, NDC1, FDPS, ARHGEF35, ZWILCH, AK1, PAFAH1B3, HM13, LYPLA2

Down-regulated or lower (250):
CNTN2, SCG2, MAB21L2, EPHB1, EPHA7, CAMK2G, SHISA9, ZFR2, SYT6, NIPAL4, CHRNB4, SYT4, MEGF10, GPR22, HS3ST5, ACCS, CIPC, VSTM2B, ZFY, CNTNAP1, RAB23, ZDHHC22, AKAP6, CASKIN1, NPTX1,
POPDC2, C4orf50, UNC5D, OTOGL, TMEM178B, AQP4, HMX3, RIMS1, ANXA8, KLHL42, CNGB1, CACNA1C, ILDR2, STK33, SYP, MX1, GJC1, NRBP2, GRIA2, FGFR2, COL22A1, CALCOCO1, CHRM4, UNC79, CCN1,
IHO1, RPS4Y1, SEZ6L, TENM1, AC108448.2, NEK10, OLFM3, IFI44L, ABCA1, CCDC180, KLHL23, TRIM45, LRRTM2, SYT9, GEM, LAMA5, KCNQ2, GDNF, SHISAL1, SEZ6, NTSR1, RLBP1, PCSK2, GPR179, LRRC55,
DPP6, NINL, SIRT4, KIZ, SLC6A17, KLHL24, FCGR3A, KIF5A, CHRNA3, SAXO6, CTNNA3, FBXO32, FBXL22, TMEM59L, PDK2, PPP1R12B, KY, NLGN4Y, NT5DC3, ELAVL3, CCSER2, KDM5D, BRSK1, PRPH, POU3F4,
LRIG1, CXXC4, FLRT1, EGR2, JMY, PIRT, MTCL1, ALOX15, SLC18A3, ATP8A2, SYT1, IGSF11, DPYSL5, BTG2, MTND5P1, SETBP1, FREM2, PDE3B, ENTPD3, DLX1, EXTL1, MARCHF10, APLP1, INA, HSPA2,
TSPOAP1, KCNH2, POPDC3, MYT1, FSTL5, KLHDC8A, CPLX2, MTSS2, MYEF2, COL24A1, PLCD4, GPM6A, PHOX2B, SLC4A7, UTY, TMEM179, FAM131B, MEF2D, SATB1, PTPRN, RGS4, JAKMIP2, PLPPR5, ASTN1, EIF1AY,
PIM1, LIX1, MAPT, STMN2, IRF2BPL, TAGLN3, DSCAM, LY6G6D, DOCK3, SMYD1, EEF1A2, NEFH, SULT4A1, SNCB, TM4SF4, PPFIA4, SCG3, L1CAM, RP11-589F5.4, HSFY2, PENK, PTPRZ1, CHAT, MYLKP1, PRKAB2,
KDM3A, LGI3, TMSB4Y, SYNGR3, OPRK1, ATP1A3, ABHD17AP6, RP11-834C11.7, TBC1D1, NEFM, OGDHL, NOS1, SVIL, USP9Y, ELAVL4, SCN9A, ANK3, NAPB, DGKB, TMEM151B, SNAP25, MROH7-TTC4, ICA1L, RUNDC3A, ATCAY,
JAKMIP1, MTND6P21, LDB1, ST8SIA3, CELF4, KLF10, ATP2B3, KLF11, CADPS, FAM231D, AMER2, SEPTIN3, PPM1E, SOX11, PRKY, ANOS2P, NRSN1, GRIK3, SLC7A14, FAM124A, KLHL1, NXPH2, TSHZ1, CDK5R2, TRIM9,
MRGPRD, KCNB1, RP11-167N24.3, TUBB3, PLXNB3, FAM91A3P, MLLT10, MASP1, AOC4P, RP13-582O9.6, KCNQ5, DDX3Y, AL590762.7, STC2, RET, RNF112, NR4A1, SLIT1, IGLON5, BMP3, SPP1, ODAM, CCBE1, KIF1A, TXLNGY
